# prenylamine

Organism: Homo sapiens
Source: DSigDB
Evidence: expression signature from Connectivity Map microarrays

Down in HL60 cells (1):
- RRM2 (ribonucleotide reductase regulatory subunit M2)

Up in HL60 cells (38):
- CXCL10 (C-X-C motif chemokine ligand 10)
- DDX60 (DExD/H-box helicase 60)
- EIF2AK2 (eukaryotic translation initiation factor 2 alpha kinase 2)
- HERC5 (HECT and RLD domain containing E3 ubiquitin protein ligase 5)
- IFI16 (interferon gamma inducible protein 16)
- IFI44 (interferon induced protein 44)
- IFI44L (interferon induced protein 44 like)
- IFI6 (interferon alpha inducible protein 6)
- IFIH1 (interferon induced with helicase C domain 1)
- IFIT1 (interferon induced protein with tetratricopeptide repeats 1)
- IFIT2 (interferon induced protein with tetratricopeptide repeats 2)
- IFIT3 (interferon induced protein with tetratricopeptide repeats 3)
- IRF7 (interferon regulatory factor 7)
- IRF9 (interferon regulatory factor 9)
- ISG15 (ISG15 ubiquitin like modifier)
- LAP3 (leucine aminopeptidase 3)
- MT1E (metallothionein 1E)
- MT1F (metallothionein 1F)
- MT1G (metallothionein 1G)
- MT1H (metallothionein 1H)
- MT1HL1 (metallothionein 1H like 1)
- MT1M (metallothionein 1M)
- MT1P3 (metallothionein 1 pseudogene 3)
- MT1X (metallothionein 1X)
- MT2A (metallothionein 2A)
- MX1 (MX dynamin like GTPase 1)
- MX2 (MX dynamin like GTPase 2)
- OAS1 (2'-5'-oligoadenylate synthetase 1)
- OASL (2'-5'-oligoadenylate synthetase like)
- RIGI (RNA sensor RIG-I)
- SAMD9 (sterile alpha motif domain containing 9)
- SGK1 (serum/glucocorticoid regulated kinase 1)
- SLC30A1 (solute carrier family 30 member 1)
- SP110 (SP110 nuclear body protein)
- STAT1 (signal transducer and activator of transcription 1)
- TNFSF10 (TNF superfamily member 10)
- TRIM22 (tripartite motif containing 22)
- XAF1 (XIAP associated factor 1)

Down in MCF7 cells (1):
- CCNE2 (cyclin E2)

Up in MCF7 cells (145):
- NFIL3 (nuclear factor, interleukin 3 regulated)
- GABARAPL3 (GABA type A receptor associated protein like 3 (pseudogene))
- FOSB (FosB proto-oncogene, AP-1 transcription factor subunit)
- RCAN1 (regulator of calcineurin 1)
- DDIT4 (DNA damage inducible transcript 4)
- SMIM7 (small integral membrane protein 7)
- ATF3 (activating transcription factor 3)
- H2AC19 (H2A clustered histone 19)
- NCALD (neurocalcin delta)
- HBP1 (HMG-box transcription factor 1)
- HSPA13 (heat shock protein family A (Hsp70) member 13)
- H2AC16 (H2A clustered histone 16)
- DUSP1 (dual specificity phosphatase 1)
- BTG1 (BTG anti-proliferation factor 1)
- DUSP10 (dual specificity phosphatase 10)
- H4C6 (H4 clustered histone 6)
- H2AC8 (H2A clustered histone 8)
- CCNG2 (cyclin G2)
- IFIT1 (interferon induced protein with tetratricopeptide repeats 1)
- H2AC4 (H2A clustered histone 4)
- DNAJB9 (DnaJ heat shock protein family (Hsp40) member B9)
- CLK1 (CDC like kinase 1)
- KLF4 (KLF transcription factor 4)
- H2BC21 (H2B clustered histone 21)
- MT1HL1 (metallothionein 1H like 1)
- H4C4 (H4 clustered histone 4)
- DHRS2 (dehydrogenase/reductase 2)
- H2AC6 (H2A clustered histone 6)
- H2BC6 (H2B clustered histone 6)
- JUN (Jun proto-oncogene, AP-1 transcription factor subunit)
- HERC5 (HECT and RLD domain containing E3 ubiquitin protein ligase 5)
- CEBPG (CCAAT enhancer binding protein gamma)
- CYP1A1 (cytochrome P450 family 1 subfamily A member 1)
- MT1G (metallothionein 1G)
- H4C15 (H4 clustered histone 15)
- GABARAPL1 (GABA type A receptor associated protein like 1)
- PNRC1 (proline rich nuclear receptor coactivator 1)
- MT1H (metallothionein 1H)
- SQSTM1 (sequestosome 1)
- H4C1 (H4 clustered histone 1)
- DDIT3 (DNA damage inducible transcript 3)
- H4C12 (H4 clustered histone 12)
- H3C1 (H3 clustered histone 1)
- TRIB3 (tribbles pseudokinase 3)
- BHLHE40 (basic helix-loop-helix family member e40)
- KLF10 (KLF transcription factor 10)
- H3C2 (H3 clustered histone 2)
- H2AC7 (H2A clustered histone 7)
- CD55 (CD55 molecule (Cromer blood group))
- NR4A2 (nuclear receptor subfamily 4 group A member 2)
- NR4A3 (nuclear receptor subfamily 4 group A member 3)
- CHAC1 (ChaC glutathione specific gamma-glutamylcyclotransferase 1)
- IRS2 (insulin receptor substrate 2)
- SLC30A1 (solute carrier family 30 member 1)
- H2AC13 (H2A clustered histone 13)
- KLF2 (KLF transcription factor 2)
- H3C8 (H3 clustered histone 8)
- DLX2 (distal-less homeobox 2)
- H3C11 (H3 clustered histone 11)
- H4C16 (H4 histone 16)
- CEBPB (CCAAT enhancer binding protein beta)
- IRF1 (interferon regulatory factor 1)
- TRIB1 (tribbles pseudokinase 1)
- RGS2 (regulator of G protein signaling 2)
- EFNA1 (ephrin A1)
- H3C12 (H3 clustered histone 12)
- MAFF (MAF bZIP transcription factor F)
- H2AC17 (H2A clustered histone 17)
- TIPARP (TCDD inducible poly(ADP-ribose) polymerase)
- AKIP1 (A-kinase interacting protein 1)
- PHLDA1 (pleckstrin homology like domain family A member 1)
- MT1X (metallothionein 1X)
- DUSP4 (dual specificity phosphatase 4)
- H3C4 (H3 clustered histone 4)
- H3C7 (H3 clustered histone 7)
- MT1P3 (metallothionein 1 pseudogene 3)
- H2AJ (H2A.J histone)
- ZFP36 (ZFP36 zinc finger CCCH-type)
- SERPINB9 (serpin family B member 9)
- TNFAIP3 (TNF alpha induced protein 3)
- MAP1LC3B (microtubule associated protein 1 light chain 3 beta)
- H2AC15 (H2A clustered histone 15)
- H4C2 (H4 clustered histone 2)
- PPP1R15A (protein phosphatase 1 regulatory subunit 15A)
- GEM (GTP binding protein overexpressed in skeletal muscle)
- RIGI (RNA sensor RIG-I)
- INHBE (inhibin subunit beta E)
- SLC7A11 (solute carrier family 7 member 11)
- H4C14 (H4 clustered histone 14)
- MT2A (metallothionein 2A)
- RND1 (Rho family GTPase 1)
- H2AC11 (H2A clustered histone 11)
- GADD45B (growth arrest and DNA damage inducible beta)
- H3C10 (H3 clustered histone 10)
- VEGFA (vascular endothelial growth factor A)
- HBEGF (heparin binding EGF like growth factor)
- NUAK2 (NUAK family kinase 2)
- BRD2 (bromodomain containing 2)
- H2BC17 (H2B clustered histone 17)
- H3C3 (H3 clustered histone 3)
- FOSL1 (FOS like 1, AP-1 transcription factor subunit)
- HMGCS1 (3-hydroxy-3-methylglutaryl-CoA synthase 1)
- LDLR (low density lipoprotein receptor)
- TGIF1 (TGFB induced factor homeobox 1)
- H2BC7 (H2B clustered histone 7)
- IER2 (immediate early response 2)
- JUNB (JunB proto-oncogene, AP-1 transcription factor subunit)
- H2AC12 (H2A clustered histone 12)
- TNFRSF10B (TNF receptor superfamily member 10b)
- SAT1 (spermidine/spermine N1-acetyltransferase 1)
- ZNF165 (zinc finger protein 165)
- KLHL24 (kelch like family member 24)
- H2BC11 (H2B clustered histone 11)
- IFIT2 (interferon induced protein with tetratricopeptide repeats 2)
- EGR1 (early growth response 1)
- TUFT1 (tuftelin 1)
- FOS (Fos proto-oncogene, AP-1 transcription factor subunit)
- LPIN1 (lipin 1)
- H2BC10 (H2B clustered histone 10)
- NR4A1 (nuclear receptor subfamily 4 group A member 1)
- H2AC18 (H2A clustered histone 18)
- PMAIP1 (phorbol-12-myristate-13-acetate-induced protein 1)
- H1-2 (H1.2 linker histone, cluster member)
- CDKN2AIP (CDKN2A interacting protein)
- H4C8 (H4 clustered histone 8)
- S100P (S100 calcium binding protein P)
- DDX60 (DExD/H-box helicase 60)
- H4C11 (H4 clustered histone 11)
- H2BC8 (H2B clustered histone 8)
- H2BC4 (H2B clustered histone 4)
- HERPUD1 (homocysteine inducible ER protein with ubiquitin like domain 1)
- H4C9 (H4 clustered histone 9)
- INSIG1 (insulin induced gene 1)
- TSC22D3 (TSC22 domain family member 3)
- GADD45A (growth arrest and DNA damage inducible alpha)
- H4C13 (H4 clustered histone 13)
- H4C3 (H4 clustered histone 3)
- H4C5 (H4 clustered histone 5)
- OASL (2'-5'-oligoadenylate synthetase like)
- MT1F (metallothionein 1F)
- HMOX1 (heme oxygenase 1)
- KLF6 (KLF transcription factor 6)
- GDF15 (growth differentiation factor 15)
- H3C6 (H3 clustered histone 6)
- FOXO3 (forkhead box O3)

Down in PC3 cells (8):
- CASP8AP2 (caspase 8 associated protein 2)
- CCNE2 (cyclin E2)
- DNA2 (DNA replication helicase/nuclease 2)
- E2F8 (E2F transcription factor 8)
- IL1B (interleukin 1 beta)
- MCM10 (minichromosome maintenance 10 replication initiation factor)
- MKI67 (marker of proliferation Ki-67)
- SKP2 (S-phase kinase associated protein 2)

Up in PC3 cells (111):
- AARS1 (alanyl-tRNA synthetase 1)
- ADM (adrenomedullin)
- AGR2 (anterior gradient 2, protein disulphide isomerase family member)
- AMIGO2 (adhesion molecule with Ig like domain 2)
- ANG (angiogenin)
- ARC (activity regulated cytoskeleton associated protein)
- ARHGEF2 (Rho/Rac guanine nucleotide exchange factor 2)
- ASNS (asparagine synthetase (glutamine-hydrolyzing))
- ATF3 (activating transcription factor 3)
- ATF4 (activating transcription factor 4)
- ATXN1 (ataxin 1)
- C1orf116 (chromosome 1 open reading frame 116)
- C8orf44-SGK3 (C8orf44-SGK3 readthrough)
- CARS1 (cysteinyl-tRNA synthetase 1)
- CCNG2 (cyclin G2)
- CD55 (CD55 molecule (Cromer blood group))
- CDH15 (cadherin 15)
- CDK2AP2 (cyclin dependent kinase 2 associated protein 2)
- CDKN1A (cyclin dependent kinase inhibitor 1A)
- CEBPB (CCAAT enhancer binding protein beta)
- CEBPG (CCAAT enhancer binding protein gamma)
- CHAC1 (ChaC glutathione specific gamma-glutamylcyclotransferase 1)
- CRELD1 (CRELD disulfide isomerase 1)
- CSGALNACT1 (chondroitin sulfate N-acetylgalactosaminyltransferase 1)
- CTH (cystathionine gamma-lyase)
- CXCL2 (C-X-C motif chemokine ligand 2)
- CXCL3 (C-X-C motif chemokine ligand 3)
- CXCL8 (C-X-C motif chemokine ligand 8)
- DDIT3 (DNA damage inducible transcript 3)
- DDIT4 (DNA damage inducible transcript 4)
- DNAJB9 (DnaJ heat shock protein family (Hsp40) member B9)
- DNAJC3 (DnaJ heat shock protein family (Hsp40) member C3)
- DUSP1 (dual specificity phosphatase 1)
- EGR1 (early growth response 1)
- EIF2AK3 (eukaryotic translation initiation factor 2 alpha kinase 3)
- FICD (FIC domain protein adenylyltransferase)
- FOS (Fos proto-oncogene, AP-1 transcription factor subunit)
- GADD45A (growth arrest and DNA damage inducible alpha)
- GADD45B (growth arrest and DNA damage inducible beta)
- GDF15 (growth differentiation factor 15)
- GFPT1 (glutamine--fructose-6-phosphate transaminase 1)
- GK (glycerol kinase)
- GPRC5A (G protein-coupled receptor class C group 5 member A)
- HERC5 (HECT and RLD domain containing E3 ubiquitin protein ligase 5)
- HERPUD1 (homocysteine inducible ER protein with ubiquitin like domain 1)
- HMGCS1 (3-hydroxy-3-methylglutaryl-CoA synthase 1)
- HMOX1 (heme oxygenase 1)
- HSP90B1 (heat shock protein 90 beta family member 1)
- HSPA5 (heat shock protein family A (Hsp70) member 5)
- HSPA6 (heat shock protein family A (Hsp70) member 6)
- HYOU1 (hypoxia up-regulated 1)
- ICAM1 (intercellular adhesion molecule 1)
- IFIH1 (interferon induced with helicase C domain 1)
- IFIT1 (interferon induced protein with tetratricopeptide repeats 1)
- IFIT2 (interferon induced protein with tetratricopeptide repeats 2)
- IFIT3 (interferon induced protein with tetratricopeptide repeats 3)
- IL11 (interleukin 11)
- IL33R (interleukin 33 receptor)
- IL6 (interleukin 6)
- INHBA (inhibin subunit beta A)
- INSIG1 (insulin induced gene 1)
- JUN (Jun proto-oncogene, AP-1 transcription factor subunit)
- JUNB (JunB proto-oncogene, AP-1 transcription factor subunit)
- JUND (JunD proto-oncogene, AP-1 transcription factor subunit)
- KLF5 (KLF transcription factor 5)
- KLF6 (KLF transcription factor 6)
- KLHL24 (kelch like family member 24)
- LARP6 (La ribonucleoprotein 6, translational regulator)
- MANF (mesencephalic astrocyte derived neurotrophic factor)
- MIR3652 (microRNA 3652)
- MT1E (metallothionein 1E)
- MT1F (metallothionein 1F)
- MT1H (metallothionein 1H)
- MT1HL1 (metallothionein 1H like 1)
- MT1M (metallothionein 1M)
- MT1P3 (metallothionein 1 pseudogene 3)
- MT1X (metallothionein 1X)
- NFIL3 (nuclear factor, interleukin 3 regulated)
- NIBAN1 (niban apoptosis regulator 1)
- NUPR1 (nuclear protein 1, transcriptional regulator)
- OASL (2'-5'-oligoadenylate synthetase like)
- PCK2 (phosphoenolpyruvate carboxykinase 2, mitochondrial)
- PDIA4 (protein disulfide isomerase family A member 4)
- PMAIP1 (phorbol-12-myristate-13-acetate-induced protein 1)
- PNRC1 (proline rich nuclear receptor coactivator 1)
- PPP1R15A (protein phosphatase 1 regulatory subunit 15A)
- PTGS2 (prostaglandin-endoperoxide synthase 2)
- RGS4 (regulator of G protein signaling 4)
- S100P (S100 calcium binding protein P)
- SAT1 (spermidine/spermine N1-acetyltransferase 1)
- SDF2L1 (stromal cell derived factor 2 like 1)
- SEC24D (SEC24 homolog D, COPII component)
- SEL1L (SEL1L adaptor subunit of SYVN1 ubiquitin ligase)
- SGK3 (serum/glucocorticoid regulated kinase family member 3)
- SLC30A1 (solute carrier family 30 member 1)
- SLC3A2 (solute carrier family 3 member 2)
- SLC7A11 (solute carrier family 7 member 11)
- SMOX (spermine oxidase)
- SQSTM1 (sequestosome 1)
- STC2 (stanniocalcin 2)
- SYT1 (synaptotagmin 1)
- TGFB2 (transforming growth factor beta 2)
- TMEM50B (transmembrane protein 50B)
- TNFAIP3 (TNF alpha induced protein 3)
- TRIB3 (tribbles pseudokinase 3)
- TSPYL2 (TSPY like 2)
- WIPI1 (WD repeat domain, phosphoinositide interacting 1)
- XBP1 (X-box binding protein 1)
- ZC3HAV1 (zinc finger CCCH-type containing, antiviral 1)
- ZFP36 (ZFP36 zinc finger CCCH-type)
- ZNF165 (zinc finger protein 165)
